# CRCGN016_MCF10A.TP53.M_24H:E09

Organism: Homo sapiens
Source: Harmonizome dataset Carcinogenome Chemical Perturbation Carcinogenicity Signatures
Set type: small molecule perturbation
Association: gene-small molecule perturbation associations by differential expression of gene following small molecule perturbation
Measurement: gene expression by L1000 assay

3,3'-dimethylbenzidine.2hcl 11.33 um perturbation at 24 h in MCF10A.TP53.M (Carcinogenome)

Increased expression (9):
STIMATE, ADGRE5, IGHMBP2, SDHB, LRP5, COX8A, SAMHD1, SLC37A4, FGFR4

Decreased expression (16):
PCNA, MSMO1, CDC20, HMGCS1, RALGDS, SMC1A, TIMP1, ELOVL1, HMGB2, TOR1A, MCM6, ZWINT, ZNF10, CDS2, EPCIP, ACSS3
